Gene set: trifluoperazine-1224
Species: Homo sapiens
Database: Harmonizome dataset CMAP Signatures of Differentially Expressed Genes for Small Molecules
Set type: small molecule perturbation
Association: gene-small molecule associations by differential expression of gene following small molecule perturbation
Measurement: gene expression by microarray

Increased expression (99):
- AHI1 (Abelson helper integration site 1)
- AKAP7 (A-kinase anchoring protein 7)
- APOE (apolipoprotein E)
- AQP3 (aquaporin 3 (Gill blood group))
- ARHGAP24 (Rho GTPase activating protein 24)
- ARHGDIA (Rho GDP dissociation inhibitor alpha)
- BCAM (basal cell adhesion molecule (Lutheran blood group))
- CA5B (carbonic anhydrase 5B)
- CDC14A (cell division cycle 14A)
- CDKN1A (cyclin dependent kinase inhibitor 1A)
- CLDN1 (claudin 1)
- CLEC2B (C-type lectin domain family 2 member B)
- CNR2 (cannabinoid receptor 2)
- DDIT3 (DNA damage inducible transcript 3)
- DNAJB9 (DnaJ heat shock protein family (Hsp40) member B9)
- ECE1 (endothelin converting enzyme 1)
- EFNB3 (ephrin B3)
- EYA3 (EYA transcriptional coactivator and phosphatase 3)
- FAM174B (family with sequence similarity 174 member B)
- FLT4 (fms related receptor tyrosine kinase 4)
- FUT4 (fucosyltransferase 4)
- GABPB1-IT1 (GABPB1 intronic transcript)
- GK (glycerol kinase)
- GRIP2 (glutamate receptor interacting protein 2)
- HDAC7 (histone deacetylase 7)
- HERPUD1 (homocysteine inducible ER protein with ubiquitin like domain 1)
- HMOX1 (heme oxygenase 1)
- HSPA5 (heat shock protein family A (Hsp70) member 5)
- HSPA6 (heat shock protein family A (Hsp70) member 6)
- IL1RN (interleukin 1 receptor antagonist)
- IL33R (interleukin 33 receptor)
- IL6 (interleukin 6)
- ING1 (inhibitor of growth family member 1)
- INO80B (INO80 complex subunit B)
- INPP4A (inositol polyphosphate-4-phosphatase type I A)
- INSIG1 (insulin induced gene 1)
- KCNAB1 (potassium voltage-gated channel subfamily A regulatory beta subunit 1)
- KCNK1 (potassium two pore domain channel subfamily K member 1)
- KLF3 (KLF transcription factor 3)
- KLF6 (KLF transcription factor 6)
- KLHL24 (kelch like family member 24)
- LRRC1 (leucine rich repeat containing 1)
- LTB (lymphotoxin beta)
- MAP2K3 (mitogen-activated protein kinase kinase 3)
- MC1R (melanocortin 1 receptor)
- MDM2 (MDM2 proto-oncogene)
- MON1B (MON1 vesicular trafficking associated B)
- MRNIP (MRN complex interacting protein)
- MST1 (macrophage stimulating 1)
- MYCL (MYCL proto-oncogene, bHLH transcription factor)
- MYOZ3 (myozenin 3)
- NR1H4 (nuclear receptor subfamily 1 group H member 4)
- NR4A2 (nuclear receptor subfamily 4 group A member 2)
- NUPR1 (nuclear protein 1, transcriptional regulator)
- ODF2 (outer dense fiber of sperm tails 2)
- PBXIP1 (PBX homeobox interacting protein 1)
- PDGFA (platelet derived growth factor subunit A)
- PDLIM7 (PDZ and LIM domain 7)
- PHF3 (PHD finger protein 3)
- PLA2G1B (phospholipase A2 group IB)
- PLEKHF1 (pleckstrin homology and FYVE domain containing 1)
- POLH (DNA polymerase eta)
- PPP1R15A (protein phosphatase 1 regulatory subunit 15A)
- PRB1 (proline rich protein BstNI subfamily 1)
- PTAFR (platelet activating factor receptor)
- PTGS2 (prostaglandin-endoperoxide synthase 2)
- PTPN18 (protein tyrosine phosphatase non-receptor type 18)
- RAB3GAP2 (RAB3 GTPase activating non-catalytic protein subunit 2)
- RAB3IL1 (RAB3A interacting protein like 1)
- RELB (RELB proto-oncogene, NF-kB subunit)
- RGS4 (regulator of G protein signaling 4)
- RNPEPL1 (arginyl aminopeptidase like 1)
- RRAD (RRAD, Ras related glycolysis inhibitor and calcium channel regulator)
- RUNX1 (RUNX family transcription factor 1)
- RXRA (retinoid X receptor alpha)
- RYR2 (ryanodine receptor 2)
- SCD (stearoyl-CoA desaturase)
- SCN1B (sodium voltage-gated channel beta subunit 1)
- SEMA3B (semaphorin 3B)
- SH2D2A (SH2 domain containing 2A)
- SIRPA (signal regulatory protein alpha)
- SLC22A14 (solute carrier family 22 member 14)
- SLC7A1 (solute carrier family 7 member 1)
- SLC7A11 (solute carrier family 7 member 11)
- SPINK1 (serine peptidase inhibitor Kazal type 1)
- SQSTM1 (sequestosome 1)
- SULT1B1 (sulfotransferase family 1B member 1)
- TAOK1 (TAO kinase 1)
- TBX10 (T-box transcription factor 10)
- THRB (thyroid hormone receptor beta)
- TM4SF1 (transmembrane 4 L six family member 1)
- TMEM209 (transmembrane protein 209)
- TNFAIP3 (TNF alpha induced protein 3)
- TRIB3 (tribbles pseudokinase 3)
- TRIM29 (tripartite motif containing 29)
- TSKS (testis specific serine kinase substrate)
- TSNAXIP1 (translin associated factor X interacting protein 1)
- USB1 (U6 snRNA biogenesis phosphodiesterase 1)
- WFDC2 (WAP four-disulfide core domain 2)

Decreased expression (100):
KBTBD11, C10orf88, ZNF350, NFS1, HIKESHI, ZNF84, MAGEH1, TUBGCP5, ZNF675, NOL12, CHST10, EDN1, PACSIN3, NUDT11, DEPDC1, BDH1, RMND1, E2F8, GUF1, NDRG4, SEC61A2, BRIP1, GPATCH3, DENND2B, DLEU1,
PTK7, RRS1, NAA16, DBF4, ORC1, PTK6, KIF20B, CHPF, ARSJ, BGLAP, MCMBP, POLR1G, TMPO, NAT10, MYLK, BRIX1, PLEKHM2, SLC67A1, PLA2G4A, ZNF286A, GTF2H2B, PPDPF, TRMU, GRPR, ANKRD36,
KIF23, TMEM120B, CCNA2, HOXC13, MANBA, FPGT, WDR18, CUEDC1, ALDH2, ARHGAP11A, HPS5, TRIM9, AEN, MCM3, IFIT1, KCTD15, CBX7, DNAJC17, FLRT3, IRS1, KIAA0753, HSPA4L, TESK1, NHERF1, PRMT7,
CTSO, MANSC1, HDAC4, ZNF16, PPT2, PDZD2, KATNBL1, ALG3, DHX35, XPNPEP3, ADAT1, ZNF611, MYLIP, MNS1, SLC37A1, DENND4B, CHML, TUBA3C, IL33, H1-3, GABBR1, PDSS1, MFSD11, CENPT, CUTC
